# Procainamide (hydrochloride)_HCT15

Organism: Homo sapiens
Source: Harmonizome dataset Tahoe Therapeutics Tahoe 100M Perturbation Atlas
Set type: drug perturbation
Association: gene-drug perturbation associations by differential expression of gene following drug perturbation
Measurement: gene expression by RNA-seq

Procainamide (hydrochloride) perturbation in HCT15 cell line (Tahoe Therapeutics)

Increased expression (100):
- GBE1 (1,4-alpha-glucan branching enzyme 1)
- GOLGA4 (golgin A4)
- P4HB (prolyl 4-hydroxylase subunit beta)
- TMF1 (TATA element modulatory factor 1)
- RPS2 (ribosomal protein S2)
- TOP2A (DNA topoisomerase II alpha)
- ZNF292 (zinc finger protein 292)
- VMP1 (vacuole membrane protein 1)
- PNISR (PNN interacting serine and arginine rich protein)
- LUC7L3 (LUC7 like 3 pre-mRNA splicing factor)
- UACA (uveal autoantigen with coiled-coil domains and ankyrin repeats)
- NUCKS1 (nuclear casein kinase and cyclin dependent kinase substrate 1)
- PCBP2 (poly(rC) binding protein 2)
- MT2A (metallothionein 2A)
- NUP58 (nucleoporin 58)
- DDIT4 (DNA damage inducible transcript 4)
- ANKRD12 (ankyrin repeat domain 12)
- SETD5 (SET domain containing 5)
- TXNIP (thioredoxin interacting protein)
- CCNL1 (cyclin L1)
- KIAA1217 (KIAA1217)
- ZNF654 (zinc finger protein 654)
- PLOD2 (procollagen-lysine,2-oxoglutarate 5-dioxygenase 2)
- RPL17-C18orf32 (RPL17-C18orf32 readthrough)
- FHIP1A (FHF complex subunit HOOK interacting protein 1A)
- RPS12 (ribosomal protein S12)
- NPM1 (nucleophosmin 1)
- ANP32B (acidic nuclear phosphoprotein 32 family member B)
- WAC (WW domain containing adaptor with coiled-coil)
- WDR26 (WD repeat domain 26)
- ZFC3H1 (zinc finger C3H1-type containing)
- CENPF (centromere protein F)
- PRKRIP1 (PRKR interacting protein 1)
- TPR (translocated promoter region, nuclear basket protein)
- CTNNA1 (catenin alpha 1)
- TMEM41B (transmembrane protein 41B)
- RPL21 (ribosomal protein L21)
- PRRC2C (proline rich coiled-coil 2C)
- TXNRD1 (thioredoxin reductase 1)
- GARS1 (glycyl-tRNA synthetase 1)
- OGA (O-GlcNAcase)
- SRP54 (signal recognition particle 54)
- SMC4 (structural maintenance of chromosomes 4)
- HSPA9 (heat shock protein family A (Hsp70) member 9)
- XRN1 (5'-3' exoribonuclease 1)
- STARD4 (StAR related lipid transfer domain containing 4)
- WDPCP (WD repeat containing planar cell polarity effector)
- RNF24 (ring finger protein 24)
- ZMYM2 (zinc finger MYM-type containing 2)
- PCM1 (pericentriolar material 1)
- TNFRSF10B (TNF receptor superfamily member 10b)
- MIER1 (MIER1 transcriptional regulator)
- FAM162A (family with sequence similarity 162 member A)
- KDM6A (lysine demethylase 6A)
- PTBP3 (polypyrimidine tract binding protein 3)
- ERO1A (endoplasmic reticulum oxidoreductase 1 alpha)
- HNRNPM (heterogeneous nuclear ribonucleoprotein M)
- HELZ (helicase with zinc finger)
- MON2 (MON2 regulator of endosome-to-Golgi trafficking)
- NPEPPS (aminopeptidase puromycin sensitive)
- UBA6 (ubiquitin like modifier activating enzyme 6)
- CCNC (cyclin C)
- BCLAF1 (BCL2 associated transcription factor 1)
- RBM25 (RNA binding motif protein 25)
- ZNF638 (zinc finger protein 638)
- KHDRBS1 (KH RNA binding domain containing, signal transduction associated 1)
- TRA2B (transformer 2 beta homolog)
- PTBP2 (polypyrimidine tract binding protein 2)
- DSCAM (DS cell adhesion molecule)
- TMEM87A (transmembrane protein 87A)
- GAPDH (glyceraldehyde-3-phosphate dehydrogenase)
- EGLN1 (egl-9 family hypoxia inducible factor 1)
- TMEM39A (transmembrane protein 39A)
- PNN (pinin, desmosome associated protein)
- SARS1 (seryl-tRNA synthetase 1)
- GYS1 (glycogen synthase 1)
- ZFP36 (ZFP36 zinc finger CCCH-type)
- DENR (density regulated re-initiation and release factor)
- YTHDC1 (YTH N6-methyladenosine RNA binding protein C1)
- SGO2 (shugoshin 2)
- SUCO (SUN domain containing ossification factor)
- CDK8 (cyclin dependent kinase 8)
- TMTC2 (transmembrane O-mannosyltransferase targeting cadherins 2)
- RSRC2 (arginine and serine rich coiled-coil 2)
- FUBP1 (far upstream element binding protein 1)
- CD46 (CD46 molecule)
- KDELR1 (KDEL endoplasmic reticulum protein retention receptor 1)
- KLF6 (KLF transcription factor 6)
- PSMD14 (proteasome 26S subunit, non-ATPase 14)
- BABAM2 (BRISC and BRCA1 A complex member 2)
- UBE2E1 (ubiquitin conjugating enzyme E2 E1)
- H1-2 (H1.2 linker histone, cluster member)
- FAM117B (family with sequence similarity 117 member B)
- FAM13A (family with sequence similarity 13 member A)
- IBTK (inhibitor of Bruton tyrosine kinase)
- CEP290 (centrosomal protein 290)
- RARS1 (arginyl-tRNA synthetase 1)
- SREK1 (splicing regulatory glutamic acid and lysine rich protein 1)
- BOD1L1 (biorientation of chromosomes in cell division 1 like 1)
- WDR43 (WD repeat domain 43)

Decreased expression (100):
- FAT1 (FAT atypical cadherin 1)
- AHNAK (AHNAK nucleoprotein)
- HSPA5 (heat shock protein family A (Hsp70) member 5)
- HSP90AA1 (heat shock protein 90 alpha family class A member 1)
- LOC112694756 (uncharaterized LOC112694756)
- PTMA (prothymosin alpha)
- NDRG1 (N-myc downstream regulated 1)
- HSP90B1 (heat shock protein 90 beta family member 1)
- TMSB10 (thymosin beta 10)
- PKM (pyruvate kinase M1/2)
- EEF2 (eukaryotic translation elongation factor 2)
- PABPC1 (poly(A) binding protein cytoplasmic 1)
- CANX (calnexin)
- INTS6 (integrator complex subunit 6)
- HNRNPA2B1 (heterogeneous nuclear ribonucleoprotein A2/B1)
- SCD (stearoyl-CoA desaturase)
- KRT18 (keratin 18)
- HDLBP (high density lipoprotein binding protein)
- RPL35A (ribosomal protein L35a)
- POTEF (POTE ankyrin domain family member F)
- SPDYA (speedy/RINGO cell cycle regulator family member A)
- CTBP2 (C-terminal binding protein 2)
- ARF1 (ARF GTPase 1)
- HSPD1 (heat shock protein family D (Hsp60) member 1)
- TPT1 (tumor protein, translationally-controlled 1)
- ENO1 (enolase 1)
- ACTG1 (actin gamma 1)
- LDHA (lactate dehydrogenase A)
- PATJ (PATJ crumbs cell polarity complex component)
- RPL4 (ribosomal protein L4)
- EGR1 (early growth response 1)
- MSI2 (musashi RNA binding protein 2)
- PGK1 (phosphoglycerate kinase 1)
- LRRC23 (leucine rich repeat containing 23)
- LMAN1 (lectin, mannose binding 1)
- PRKDC (protein kinase, DNA-activated, catalytic subunit)
- NFAT5 (nuclear factor of activated T cells 5)
- YBX1 (Y-box binding protein 1)
- CCND1 (cyclin D1)
- KRT8 (keratin 8)
- EIF4G3 (eukaryotic translation initiation factor 4 gamma 3)
- ASH1L (ASH1 like histone lysine methyltransferase)
- DYNC1H1 (dynein cytoplasmic 1 heavy chain 1)
- RPLP1 (ribosomal protein lateral stalk subunit P1)
- SLC2A1 (solute carrier family 2 member 1)
- CEMIP2 (cell migration inducing hyaluronidase 2)
- APLP2 (amyloid beta precursor like protein 2)
- SERINC5 (serine incorporator 5)
- FHIT (fragile histidine triad diadenosine triphosphatase)
- EGFR (epidermal growth factor receptor)
- ZSWIM6 (zinc finger SWIM-type containing 6)
- TENM3 (teneurin transmembrane protein 3)
- CCDC47 (coiled-coil domain containing 47)
- GPHN (gephyrin)
- APP (amyloid beta precursor protein)
- KPNB1 (karyopherin subunit beta 1)
- SLC38A2 (solute carrier family 38 member 2)
- LARP1 (La ribonucleoprotein 1, translational regulator)
- FUS (FUS DNA/RNA binding protein)
- DNAJA1 (DnaJ heat shock protein family (Hsp40) member A1)
- POLR2A (RNA polymerase II subunit A)
- PNRC1 (proline rich nuclear receptor coactivator 1)
- ACTN4 (actinin alpha 4)
- SLC2A3 (solute carrier family 2 member 3)
- ASPH (aspartate beta-hydroxylase)
- SPTAN1 (spectrin alpha, non-erythrocytic 1)
- KDM3A (lysine demethylase 3A)
- NUFIP2 (nuclear FMR1 interacting protein 2)
- TMEM123 (transmembrane protein 123)
- EZR (ezrin)
- FAF1 (Fas associated factor 1)
- GNB1 (G protein subunit beta 1)
- GNPDA1 (glucosamine-6-phosphate deaminase 1)
- TUBA1B (tubulin alpha 1b)
- HSPA8 (heat shock protein family A (Hsp70) member 8)
- YWHAZ (tyrosine 3-monooxygenase/tryptophan 5-monooxygenase activation protein zeta)
- RPLP0 (ribosomal protein lateral stalk subunit P0)
- EPCAM (epithelial cell adhesion molecule)
- FLNA (filamin A)
- SF3B2 (splicing factor 3b subunit 2)
- SLC5A3 (solute carrier family 5 member 3)
- BPTF (bromodomain PHD finger transcription factor)
- APBB2 (amyloid beta precursor protein binding family B member 2)
- ANXA2 (annexin A2)
- EIF4G2 (eukaryotic translation initiation factor 4 gamma 2)
- FTH1 (ferritin heavy chain 1)
- CCT4 (chaperonin containing TCP1 subunit 4)
- RNF213 (ring finger protein 213)
- CLTC (clathrin heavy chain)
- RCC1 (regulator of chromosome condensation 1)
- S100A10 (S100 calcium binding protein A10)
- WWOX (WW domain containing oxidoreductase)
- PERP (p53 apoptosis effector related to PMP22)
- RPS24 (ribosomal protein S24)
- TTC3 (tetratricopeptide repeat domain 3)
- UGDH (UDP-glucose 6-dehydrogenase)
- SMYD3 (SET and MYND domain containing 3)
- TEAD1 (TEA domain transcription factor 1)
- TGFB1 (transforming growth factor beta 1)
- CD55 (CD55 molecule (Cromer blood group))
